Set: SRC knockdown 96h MCF7
Species: Homo sapiens
Database: Enrichr library L1000 Kinase and GPCR Perturbations
Set type: genes differentially expressed after knockdown, knockout, mutation or overexpression of the named gene
Resource: https://clue.io/

Up-regulated or higher (300):
ACTB, ACTR6, ADAM18, ADAM5, ADCYAP1R1, ADGRB3, ADGRG3, AFTPH, AIPL1, AKAP10, AKAP17A, ALX3, ANKS1B, AP4E1, ARHGEF4, ARPC1B, ASIC3, ASS1, ATP6V1D, BANF1, BAZ2A, BBS9, BRAP, BRD7P3, BTN2A3P,
C10orf88, C13ORF41, C14ORF56, C1orf159, C2orf42, CACNA1C, CARD9, CCDC57, CCDC93, CCNK, CDH12, CDKL3, CEACAM21, CELF3, CHRNB3, CLN8, CNOT4, CNPY4, CRACDL, CRX, CSH1, CSH2, CSHL1, CT55, CTAG2,
CTAGE1, CXXC1, CYLC1, CYP11A1, CYP19A1, CYSLTR2, DCLK2, DDO, DDX24, DDX3X, DELEC1, DENND2A, DENND6B, DIAPH2-AS1, DLG4, DLGAP1, DLGAP2, DMPK, DNAI2, DNAJC28, DOP1A, DRD3, DSTYK, DVL2, DXO,
DYNC2LI1, ECEL1, EDA, EEA1, EIF3B, EIF3E, ELL, ERP29, ESRRB, EXTL1, EYA3, FAM13C, FLCN, GAB1, GABRG3, GCC1, GCDH, GCM2, GH1, GH2, GK2, GOLGA8G, GON4L, GOSR2, GPR45,
GPR50, GPR6, GPX5, GRM5, GRN, GSG1, HAND2, HERC2P3, HIC1, HIF3A, HMGXB3, HNRNPA1, HOXA2, HOXA4, HOXA6, HOXA7, HPS1, HRH2, HSPA1L, HSPA9, HYAL4, IBA57, ICE1, IFNA16, IK,
IMPG1, INTS6, IQCK, KCNAB3, KCNJ14, KCNJ5, KHDRBS2, KIAA0408, KIR3DL3, KLHL18, KLHL35, KRT9, LAMB4, LCOR, LGALS14, LIN37, LINC00474, LINC02249, LOC100130331, LOC441601, LOC644450, LOC729164, LRIG2, LRP2BP, LRPAP1,
LRRC41, LTB4R2, MAGEA8, MAGEB4, MAGEC2, MAGOH2P, MAU2, MED9, MKLN1, MMP24, MPHOSPH10, MROH9, MRPS18C, MSH3, MSH4, MT1X, NAA11, NACA4P, NEK1, NEUROD4, NEUROG3, NFASC, NIPAL3, NME1, NPVF,
NPY2R, NR5A1, NXF1, NYX, OCA2, OR1F2P, OR2B2, OR2H2, OR2J2, OR7C1, OR7E19P, OTOR, PACC1, PBRM1, PCDHA9, PCDHGA11, PDCD2, PDE1B, PGLYRP4, PIK3C3, PKDREJ, PKM, PLA2R1, PLEKHH3, POFUT2,
PPP4R2, PRKACG, PRKN, PRPF18, PRPS1L1, PSG11, PSORS1C1, RAB40A, RAD21L1, RARB, RBM19, RBM34, RBMXL2, RCVRN, RNF122, RNF17, RNF2, RNMT, ROBO4, RPL12, RPL29, RPL4, RPL7, RPS14, RPS25,
RPS6, RPS8, SAA3P, SAFB, SAGE1, SBSPON, SCAMP5, SCN2B, SHOX, SLC19A4P, SLC25A3, SLC30A4, SLC4A1AP, SLC5A7, SLC6A2, SLC6A20, SLIT3, SMIM2, SNAPC3, SNAPC5, SNRNP27, SNX3, SOCS3, SP3P, SPACA1,
SPATA31F2P, SSUH2, SSX3, SSX7, SUGP1, SUPT7L, TAAR2, TACR1, TAF1, TAS2R4, TAS2R7, TAS2R9, TBC1D29P, TCL6, TEF, TEX11, TEX13A, TFDP3, TNR, TPT1, TRMT1, TRPC5, TRPV5, TSBP1, TTC22,
UCN, URB1, USP2, VPS33A, VPS53, WDR46, WNT6, XIAP, ZBTB7A, ZFP2, ZHX3, ZKSCAN5, ZNF132, ZNF154, ZNF155, ZNF224, ZNF234, ZNF280A, ZNF335, ZNF44, ZNF460, ZNF692, ZNF696, ZSWIM8, ZXDB

Down-regulated or lower (300):
SGPL1, MBTPS2, NAAA, GRHPR, PATZ1, MRPS7, MPL, MBD2, NEDD8, DTNB, MSX2, CCZ1, CEP250, CLUL1, TFAP4, ZNF41, TAF9B, CLPS, DOLPP1, SLC1A7, TAF7L, BRF1, FLOT1, TCF3, CAMK1D,
PNLIPRP1, S100A13, HOXB8, CAPZA1, DMC1, CTRB2, CAMKK2, DOT1L, CELA2A, TXNRD2, GP9, SLC5A2, PPP1R26, CBX2, SLC4A7, PRKAA2, NMT2, MECOM, RHO, DNAJC22, FGFR1, G6PC2, COA1, DUS1L, SEPTIN9,
H2AP, CDK17, NMRK1, UBE2S, FOXA2, DCAF15, IL9, EEF1AKMT2, GRM1, SNX29P2, AKAP3, RPS3A, LIM2, CCNI, KLF15, PNLIP, GLP1R, ERAL1, YBX3, CNOT9, RAVER2, CRHR2, TUBA3C, CCDC82, DYM,
IPO9, NCR1, KIAA0319, CASQ1, METAP1, FANCC, TP53I11, KNL1, RPL35, MAML3, GGTLC2, CELA3A, OR7C2, POLG, TMEM132A, TRADD, FRS2, MTFR1, FOXE3, ALDOAP2, ASIC2, LOC100131532, UQCC1, DENND2D, SUMO2,
CKAP5, SPTBN4, GJA8, LDHA, ACSM1, SPDEF, SLC22A7, LPAR2, SMPDL3B, ZNF821, PSD4, SLC7A1, CUL3, NOL11, ACYP1, ARR3, CDKL5, SLC17A4, ZNF480, ABI2, PRSS1, MFNG, LDLRAD4, ITFG2, INSRR,
MBD3, PTMA, PHC3, TBL1Y, MC2R, RWDD3, CNTN5, KRT35, LSR, CGGBP1, JPT2, PDS5A, GNGT1, NFX1, AMHR2, MCM3AP, PPP1CC, TRAPPC9, DUS4L, MEN1, AKIRIN2-AS1, FAM86C1P, BPHL, TDRKH, MMP26,
IL9R, GCGR, REG1CP, ZNF3, MYOZ3, HLCS, RAN, SLC19A1, SCTR, NR5A2, MNX1, CPA1, RBMS2, MARCHF5, SLC16A10, COX16, HSD17B3, BMP8A, PRSS53, MADCAM1, TMEM94, HS3ST3B1, PPP1R3A, CELA3B, TUBG1,
TAS2R8, PRORP, RPL5, KRT18, PCBD1, GPATCH4, PMS2P1, KRTAP5-9, ZNF839, ZNF484, FAM224A, INTS5, SLC48A1, CCNP, PPEF2, RAD23B, GPR85, CHAF1B, GP5, KMT2D, ARMC7, HEMK1, ACD, TMEM156, MEPE,
CLN6, PLA2G12A, GRK2, CTRC, TIMM9, HNRNPA2B1, DIAPH1, PTPRJ, RASGRF1, MIA2, RGR, OLA1, SNTA1, TRMT9B, FAM174B, LOC100505960, GOLGA2P5, TUBA8, TIMM17B, SYNGR2, OPRL1, IRS4, PCSK6, TACSTD2, PPY,
LSM4, KRT84, JAK3, HMGB1, FAM120A, VDAC1, AKT1, BUB1, LRRC20, ROCK1, NSUN6, NECAB2, KIAA0485, E2F2, INS, BTNL2, MTNR1A, UTY, TNFSF11, HDAC11, LOC730227, ADRB3, GP6, TLK1, TBC1D22A,
B3GNT4, TRDN, NCR2, KXD1, PRDM13, BCAT2, IDI2-AS1, SLC16A8, SDC1, IFNA10, F2RL3, EEF2KMT, PCDHA2, CFAP46, NUP85, SOX5, FGF6, EMP1, SH3BGRL3, ONECUT1, NUP188, TUBA3D, IAPP, SUMO4, TADA3,
SGCA, FAM186A, UNC5B, PCNX2, EMSY, RPN1, PSPN, LYZL6, FRMD8, KYAT1, HOXC5, FAM66D, ATP4A, CELA2B, KRT36, DLX6, SIVA1, LRP5L, DRICH1, KRT83, SLCO1A2, IL10, CPNE6, FASTKD2, YWHAH-AS1
